Set: TRIB1 knockdown 96h A549
Species: Homo sapiens
Database: Enrichr library L1000 Kinase and GPCR Perturbations
Set type: genes differentially expressed after knockdown, knockout, mutation or overexpression of the named gene
Resource: https://clue.io/

Up-regulated or higher (300):
ARHGAP26, PRSS53, THSD4, BTG4, FOXO3, TEX41, MYEF2, BMP3, RUSC2, TRBC2, KIAA1549L, DVL3, SLC22A11, FOXD2, PHF3, PDGFB, VPS13A, ZNF770, RXFP3, DOCK5, GAB1, TCF3, ARL4C, MTHFD2, P2RX6,
SLC25A42, SACK1E, LHX5, CASP2, C2CD2L, PSKH1, XCR1, SLC22A13, CLCN1, HAGH, ZNF385D, WNK1, NDST3, NOS2, GDF11, PRLH, GFRA2, RNPS1, ZNF710, UNC5C, MAGEC3, LARGE1, DLGAP1, DLGAP2, TNNT2,
ICAM1, RAP2B, NKX3-1, CMKLR1, RFX1, SLC38A7, NENF, FRMD4B, DTNB, PCDHA10, AFAP1, BEST1, PDPK1, SLC30A4, SLC6A2, MEG3, IL17A, TAF4, PDX1, MYL7, OTOF, LIN37, MAST2, RAC2, MLXIP,
ZGPAT, FOXA2, C22orf31, SLC22A14, CIITA, RAB7A, STAG3L4, TAF5L, SYT5, DOC2B, SLC34A1, CPLX2, HOXA11, ATOH1, TINAGL1, CHRNE, RAI1, PAX8, MUSK, EPM2A, CABP1, GNAT1, MMP24, DUSP21, RASSF4,
AGFG2, DCAF4, FAM163A, IL4, RPS28, H4C13, AAK1, SLC1A4, MTSS1, C2CD3, NSD3, LRIT1, SH2D3C, ZFTRAF1, DELEC1, CAMK2A, B3GALT5, PHKG2, FAM106A, GPR50, DDX42, NYX, ADCY9, HSF4, CD209,
FRAS1, N4BP1, FOXH1, AP3D1, SLC13A2, ERICH1, PAFAH1B2, ITIH4, NKX3-2, PRKAR1B, STX6, CSF2, EIF5A2, FSCN2, GHRHR, KCNJ4, HTR7P1, GRIN1, PIAS4, ACE, TAOK2, RBMXL2, IL3, PHF2, ZNF484,
FLJ13224, PSD, BOK, BPY2, VAC14, MIF, FOXB1, CFAP410, HNF4A, RHBDL1, GATA2, TMC7, PPIEL, CNOT4, NTN3, TLX2, CLOCK, EIF4A2, CDH20, ZBTB44, ZBTB7A, LOC100129648, ALX3, KCNAB1, PRMT8,
CNKSR2, DNAJC28, LOC100131825, RBM12B-AS1, URB1, ARHGAP24, HPS1, DRD4, TBL1Y, SLC22A6, GTPBP10, TRPM2, FOXL1, HAND2, TMEM183A, GIPC2, RPL23AP53, PDE12, SMARCA4, NOS1, DDX24, ZCCHC14, CACNA1E, SEC14L4, LZTS1,
ZXDB, SLC49A3, RNF44, NEUROG3, ICAM5, CPLANE2, EVX1, LBX1, DRICH1, CHRNA4, SLC2A9, GRIP1, TSPAN2, VPS33B, HTR3B, STK38, GPR135, NTN1, PVT1, KPNA1, EGF, OTULINL, SOCS1, SPTBN2, ZNF460,
MDM2, EIF5B, TBX6, SIN3B, GRIN2D, DISC1, ATF7, SH3TC2, AFF3, PTPN21, GFRA3, TMEM268, FNDC8, RGS12, TTC38, EXTL1, FOXC2, ADCYAP1R1, MECP2, NPAS2, LINC00574, CTIF, PLEKHG3, HERC2, ACR,
PROC, CYRIB, OMP, CRYBB2P1, FAM131B, FOXD3, FGF8, PHAF1, KLHL20, PKD2L2, GHSR, VWA7, USP20, ARSD, SYN3, PPARA, TRIM15, GPR173, CD101, PPP1R3D, SYK, ADAMTSL4, CTDSPL, TMEM59L, IL22,
ADAMTS8, TRPC7, SLC6A9, KCNV1, TNFSF12, ABCC2, SHISAL1, ARHGDIG, IRGC, PDCD6, PIK3R2, HEYL, ZNF771, UBA6, VPS13D, SNAPC4, UBC, BAIAP2, BTN2A3P, PHF24, C5AR2, OR7C1, CCDC40, FN3K, MPIG6B

Down-regulated or lower (300):
ACOT11, ACTG1, ACTR10, ADAM22, ADCY10, ADRB3, ALDOAP2, ALOX12B, AOC2, AP4S1, APBB1, APC, APOOL, ASMT, ATAD5, ATG13, ATP6V1D, AVPR2, B9D1, B9D2, BICDL1, BIRC5, BMP8A, BRCA1, BTD,
C1orf159, CABP2, CACNA1G, CACNG5, CASP9, CCDC28B, CCT8L2, CDC25C, CENPC, CFAP74, CFL1, CHRM4, CHRNA6, CHTOP, CIB2, CINP, CNGB3, CNOT9, COX10, CRISP1, CROCCP3, CRYZ, CSTF2, CYP2A13, CYP2U1,
CYTH3, DCAF15, DDR1-DT, DDX28, DHRS7B, DHX29, DHX35, DLX4, DMC1, DNAJC4, DPY19L1, DR1, DTYMK, DUS4L, E2F1, ECH1, EDDM3B, EDN2, EDRF1, EEF1A1, EEF1G, EIF2B5, ERCC6L, EWSR1, EXOC6B,
EXOSC7, EYA3, F2RL2, FAAP24, FAM124B, FAM182B, FAM66D, FAM86C1P, FASTKD2, FLJ20712, FOXN2, FUBP1, GAD2, GAGE1, GAPDH, GEMIN2, GJA9, GLMN, GMEB1, GNAI3, GNAT3, GNL3LP1, GP6, GPATCH4, GRIK1,
GRIK5, GRM1, GTF2E2, GUCA1B, HARS1, HAT1, HIF1AN, HLA-DRB6, HNRNPM, HOXA2, HOXC11, HOXC13, HROB, ID2B, IFNA1, IK, IQCH, IRAK4, ITGB1BP1, KCNJ13, KCTD2, KDM4D, KIAA0509, KIF25, KIF25-AS1,
KIF4A, KLK13, KRT32, KRT85, KSR1, LGALS14, LIG3, LMAN2, LMTK2, LOC100131532, LOC100287483, LOC100287590, LOC157562, LOC729164, LOC79999, LPAR4, LPCAT3, MAP7D3, MAPK4, MATR3, MBL1P, MBTPS2, MCM10, MCPH1, MFAP3,
MIR9-1HG, MKS1, MORF4L2, MPL, MPP2, MRE11, MRM1, MROH9, MRPL20, MRPL28, MRPS18B, MSH3, MTMR3, MTMR8, MVK, MYO7B, NCAPH2, NDUFAF5, NEURL1, NF2, NFKB2, NOL10, NR6A1, NRBP1, NRF1,
NUDT7, NUP85, OBP2A, OCLM, OR11A1, OR1F1, OR1F2P, OR2B6, OR2J2, OR3A1, OR3A3, P2RX3, PARP1, PCDHGA8, PES1, PIGO, PKDREJ, PKN2, PLA2G3, PLK4, POLDIP3, POLG2, POMT2, POU3F4, PPIAL4A,
PRDM13, PSG1, PSMB1, PSMD4, PTPRJ, PTTG3P, PUF60, QKI, RAD17, RAD51, RAD51B, RALGAPA1, RBBP9, RBMY2FP, RECQL5, RFX3, RPL23A, RPL27, RPL3, RPL30, RPL32, RPL41, RPL5, RPL7, RPL7A,
RPL9, RPLP0, RPLP1, RPS10, RPS13, RPS15, RPS18, RPS23, RPS24, RPS27, RPS29, RPS3A, RPS4X, RPS6, RUNX2, S100G, SAP30BP, SDHB, SIRT4, SIRT5, SIRT6, SLC50A1, SLCO1A2, SLCO5A1, SMARCC1,
SNX11, SOCS3, SPINT3, SRI, ST7L, STAG1, STAMBP, SUMO4, SYNCRIP, TADA2A, TAFAZZIN, TCP10L, TEDAR, TFDP3, THOC5, TIMELESS, TLL1, TMEM151B, TMEM94, TMPRSS5, TNNI3K, TPSD1, TRAIP, TRGV5, TRIP4,
TRMO, TRMT9B, TUB, TUBA8, TYW1, UBTF, ULBP1, UQCRC1, USP22, USP33, VPS39, WAPL, WDHD1, XRCC6, YJU2, YY2, ZBTB5, ZC3H13, ZCCHC4, ZKSCAN5, ZMAT5, ZNF197, ZNF205-AS1, ZNF335, ZSCAN12
